Organism: Homo sapiens
Source: Harmonizome dataset Carcinogenome Chemical Perturbation Carcinogenicity Signatures
Set type: small molecule perturbation
Association: gene-small molecule perturbation associations by differential expression of gene following small molecule perturbation
Measurement: gene expression by L1000 assay

Increased expression (32):
HMOX1 NUCB2 PEX11A FGFR4 TXNRD1 CAPN1 SNX11 NOTCH1 TIMM22 STATH SMR3B YTHDF1 PRR15L PKIG CEBPD SMR3A NFE2L1 WIF1 GLRX SLC25A16 NECTIN4 CBX1 RAB27B GABARAPL2 SAR1B
LPO APOD SQSTM1 B4GALT5 PLAAT3 CYP2F1 GDPD5

Decreased expression (36):
- CCNB2 (cyclin B2)
- TES (testin LIM domain protein)
- PPP2R5E (protein phosphatase 2 regulatory subunit B'epsilon)
- KDM3A (lysine demethylase 3A)
- CTNND1 (catenin delta 1)
- THAP11 (THAP domain containing 11)
- STMN1 (stathmin 1)
- GRWD1 (glutamate rich WD repeat containing 1)
- ACAA1 (acetyl-CoA acyltransferase 1)
- IGFBP7 (insulin like growth factor binding protein 7)
- ITM2C (integral membrane protein 2C)
- POLE2 (DNA polymerase epsilon 2, accessory subunit)
- AURKB (aurora kinase B)
- CIAPIN1 (cytokine induced apoptosis inhibitor 1)
- MTO1 (mitochondrial tRNA translation optimization 1)
- PPP2R3C (protein phosphatase 2 regulatory subunit B''gamma)
- FHL2 (four and a half LIM domains 2)
- CWF19L1 (CWF19 like cell cycle control factor 1)
- RFC2 (replication factor C subunit 2)
- PCCB (propionyl-CoA carboxylase subunit beta)
- PSMD10 (proteasome 26S subunit, non-ATPase 10)
- TMX2 (thioredoxin related transmembrane protein 2)
- TASP1 (taspase 1)
- CKAP5 (cytoskeleton associated protein 5)
- NCAPH (non-SMC condensin I complex subunit H)
- ZNF574 (zinc finger protein 574)
- CBR3 (carbonyl reductase 3)
- NUP133 (nucleoporin 133)
- GTPBP8 (GTP binding protein 8)
- AREL1 (apoptosis resistant E3 ubiquitin protein ligase 1)
- MOK (MOK protein kinase)
- EPHA4 (EPH receptor A4)
- SLC39A4 (solute carrier family 39 member 4)
- STAC (SH3 and cysteine rich domain)
- CD244 (CD244 molecule)
- KIT (KIT proto-oncogene, receptor tyrosine kinase)

Gene list: CRCGN015_MCF10A.TP53.M_24H:E18
propyl gallate 11.16 um perturbation at 24 h in MCF10A.TP53.M (Carcinogenome)
